THBD
Homo sapiens, CM4AI KOLF21J CRISPRi Gene Perturbation Atlas, Harmonizome

Up-regulated genes (206):
ABCB11, ACAN, ACR, ACTN1, ADAM20, AICDA, AIPL1, AIRE, ANGPTL3, ANKRD22, AP4M1, ASCL5, BCKDK, BHMT, BLNK, BSPH1, C11orf91, C4orf54, C7orf33, CACNG1, CASP4, CATIP, CCDC116, CCDC198, CCDC70,
CCDC92, CCL27, CCL5, CCR7, CD14, CD160, CD300A, CD5, CDKN2B, CFAP107, CFAP276, CHP1, CHRNA1, CHRNA6, CLDN16, CLEC6A, COMP, CRYGB, CSAG2, CSPG4, CSTA, CXCL1, CYP26A1, CYP3A4, DBNL,
DEFB134, DMRTC1, DNTT, DRC5, DSPP, ELAVL4, EPO, EPOP, ERFE, ERVW-1, FAH, FAM9B, FGF6, FLI1, FOXG1, FZD6, GBP2, GBP3, GCOM1, GIMAP4, GJC2, GJD2, GLP2R, GNLY, GORAB,
GP1BB, GPBAR1, GPR35, GRAP2, GSC, GSTT4, H2AC13, H3C13, HBZ, HECW1, HEMGN, HMX1, HPGDS, HRCT1, HRH2, IER5L, IFITM5, IFT54, IGSF11, IHO1, IL10RA, IL13RA1, IRF4, ITGA8, ITIH6,
KCNF1, KCTD21, KDM1B, KHDC4, KISS1R, KLC1, KLF17, KLHL1, LAMB4, LAPTM5, LATS2, LCN8, LRRC71, MIOX, MISP, MLN, MMP20, MSANTD1, MTIF3, MYZAP, NDUFAB1, NEUROD2, NLRP10, NOTUM, NPM2,
NR0B1, NUTM2A, OMG, OPN4, OR10H1, OR9Q1, PAEP, PCDHAC2, PDE6A, PFN4, PGAM5, PLCD4, PLEKHG2, PMCH, PNMA5, PRG4, PROP1, PRR29, PRSS41, PSMA8, PSORS1C1, PTH, PTPRC, RAB4B, RASAL3,
RBP4, RERGL, RIN1, RNF141, RP1, RRAGC, RTN4RL1, SBSN, SCG2, SCGN, SCIN, SIGLEC5, SIM2, SLC17A6, SLC18A3, SLC22A16, SLC9C2, SMIM45, SMR3B, SNPH, SPAG8, SPATA13, SPINK4, SPTBN5, SRF,
SSMEM1, STRN4, SUMF2, SUPT6H, SYCP2, SYNE3, TANC1, TBKBP1, TBX3, TBXT, TEKT5, TEX11, TEX52, THEM4, TMC3, TMEM275, TOPAZ1, TPSG1, TRIM62, UCP1, USF3, USP13, UTRN, VMO1, VSIR,
WNT11, YIPF7, ZCCHC18, ZNF136, ZNF611, ZNF728
